# CPC016 MCF7 24H-ethyl-beta-carboline-3-carboxylate-10.0

Organism: Homo sapiens
Source: Enrichr library LINCS L1000 Chem Pert
Set type: genes differentially expressed after treatment with a drug or compound
Resource: https://clue.io/

Up-regulated or higher (23):
CTNNAL1, TAF1A, CEP76, CCKBR, GRK6, AMDHD2, GRIK1, SMAD3, ITGB1BP1, XK, TAPBPL, KAT7, CCND2, IPO9, ENTREP3, KCNJ12, FOXM1, TAFAZZIN, RAD50, SNHG20, AURKA, TBC1D1, KIF22

Down-regulated or lower (28):
ACOX1 ADRB3 APOE APOOL ASAP3 BDH2 BLK CAPRIN2 CASP10 CCDC25 CCDC33 CDC14B COX7B CRY2 DHRS2 DNAJC4 FAM184A GHITM H3C11 HLA-DMA HLA-DRA NET1 NOP14-AS1 PUM2 PVRIG
RETREG2 STX1A TMEM230
